FOXA1 OE human GSE49153 sample 2703
Homo sapiens, Enrichr library Gene Perturbations from GEO

Study: GSE49153
Set type: genes differentially expressed after knockdown, knockout, mutation or overexpression of the named gene
Resource: http://www.ncbi.nlm.nih.gov/geo/

Up-regulated or higher (296):
AADACL2, AARD, ABCA13, ABCC4, ABCD3, ACADL, ADAM18, ADAM9, ADAMTS1, ADCYAP1R1, AFG2B, AGXT2, AMELX, ANLN, AP1G1, AP1S1, AP2A2, ARHGAP19, ARSF, ASXL2, ASXL3, ATAD2B, BAGE2, BMP10, BORA,
C11orf40, C11orf42, C14orf119, C16orf96, CACNG1, CARD9, CCDC142, CCDC71, CCDC97, CCK, CCL7, CCNF, CDC42SE1, CDON, CEBPA, CFHR2, CHRDL2, CLPS, COL22A1, COPG1, COPG2, CSPG5, CT47A11, CT83, CYP46A1,
DCAF17, DCAF4L2, DGKG, DNAJC5, DOCK9, DZANK1, EFNA5, EFNB2, EFNB3, EHBP1L1, EIF3CL, EIF4B, ELOVL6, EXOSC8, FADS2, FAM171B, FASTKD4, FBRSL1, FBXO39, FGD4, FLJ44635, FLNC, FTMT, GALNT10, GATAD2A,
GEMIN4, GK2, GNG12, GOLPH3, GPR12, GPR37L1, GPX3, GRHL2, GSR, GSX2, GTF3C3, GXYLT1, HECTD1, HECW2, HES6, HMGCS1, HMGCS2, HNRNPA1P33, HOXC12, HRH3, HSP90AB1, HSPE1, IARS2, ICAM5, IL40,
ILF3, INPP1, INTS3, IQCF3, IQSEC1, IRF2BPL, ITGA7, ITGA8, KLHL24, KRT75, KRTAP19-5, KRTAP6-3, LCN2, LINC00028, LINC00896, LINC00968, LINC01023, LINC02903, LIPH, LMNB1, LOC100128922, LOC100996288, LRCH1, LUZP4, MAF1,
MAP1LC3BP1, MAP3K14, MAPK11, MBOAT4, MCCC2, MCM3, MFHAS1, MIR1269A, MIR1278, MIR129-1, MIR139, MIR155HG, MIR27A, MIR374A, MIR452, MIR542, MIR548I4, MIR567, MIR568, MIR614, MIR640, MIR653, MIR7-3, MIR9-3, MLLT6,
MOB1B, MORN4, MS4A10, MSL1, MUSK, MYBPHL, NAGA, NCAPD3, NCOA2, NDC1, NDUFB2-AS1, NEK9, NOC2L, NOMO3, NRROS, NUDT12, NUDT19, OACYLP, ODAD3, OLIG3, OR2Y1, OR4N2, OR51G1, OR6K6, OR7C1,
OR7G3, PABPN1, PABPN1L, PCSK2, PDAP1, PEDS1-UBE2V1, PERP, PHLPP1, PIP4P1, PITRM1, PITX3, PLAC4, PLEKHH1, POLA1, POLR2B, POU2AF3, POU4F1, PPP1R17, PPP3R1, PPP4R2, PRSS56, PRUNE2, PWWP2A, RAB1B, RANBP9,
RB1, RBM44, RBP4, RCC1, RENBP, RGPD8, RGS4, RNASE3, RPA4, RPSA2, RRM2, RRP1B, SAMHD1, SATB2, SBK2, SCARB1, SCARNA8, SCGB1D1, SCN10A, SERPINB12, SKA1, SLC18A3, SLC19A1, SLC2A13, SLC32A1,
SLC35G4, SLC49A3, SLC4A11, SLC4A2, SLC52A1, SLC5A5, SLC7A14, SMIM10, SNAI1, SNORA29, SNORA59B, SNORD37, SNORD93, SOX9, SPATA33, SPMAP1, SRD5A2, SRSF1, STAT3, STEAP4, STT3A, SUDS3, SUFU, SUPT16H, SV2A,
SYT3, TAAR5, TARP, TAS2R50, TBC1D17, TBC1D4, TBL1XR1, TENT2, TERC, TGDS, THOC6, THRAP3, TJP1, TM4SF1, TMCO5A, TMED2, TMEM119, TMEM63B, TMEM81, TOP2B, TP53, TRIM52, TTTY19, UBA1, UCN2,
USF1, USP10, USP29, VANGL1, WBP1L, WEE2, WFIKKN2, WNT6, XPO1, XRCC6P5, ZDHHC3, ZNF24, ZNF311, ZNF354B, ZNF574, ZNF683, ZNF707, ZNF761, ZNF862, ZNRF2P1, ZPLD1

Down-regulated or lower (304):
H2AC19, PCGEM1, GSTO2, ZNF705G, LPO, IFI6, OR6Y1, OR10H1, ATP6V0D2, PPP1R2C, OR6N1, LY96, RND1, GZMB, ZNF431, DDIT3, PSKH2, OR7D4, FAM223B, MIR1302-8, IL20RB, LCA5L, H1-2, SLC35F6, SNORD41,
SAP30, PDE7B, TMEM45B, NLRP8, SAAL1, GIP, LATS2, LOC100630918, CSN2, LMOD3, C10orf62, DNASE1L3, JAM3, TTTY4, HDAC11, LINC01413, PGLYRP4, CIMIP2B, TMPRSS11F, PROP1, B3GALT2, MIR26A2, MIR610, MIR221, SUB1,
GAGE12E, CPT1B, SALL4, LOC148696, PNPLA4, SERPINI2, TFF2, H2AC20, MIR1178, PMS1, MAK16, NUDCD1, OR2T33, SNAP91, VCX2, SLC14A1, PPP5C, ZNF385D, PLSCR1, NDST4, NFIL3, TMED1, TTLL4, ITCH-IT1, RAB11FIP4,
TNNT1, ECE1, FOXI3, ZC2HC1C, S100P, BCRP3, UBE2Q2, MESP1, LOC101928370, BSND, COX14, NUDT13, RBMS2, ROBO4, LOX, DYNLL2, CREB3L3, IFIT2, RAMP1, CRISP3, MIR494, RTP5, NDNF, NLRX1, IGF2BP3,
FBXL4, RETREG3, ACOT4, MIR1281, MIR26A1, SNORD3A, KRT19, HSD17B1, MTTP, GAGE8, NAALADL2, FPR1, DGCR6L, SRRM4, PLEKHO1, GPNMB, COX7B2, SNORA77, OR2H2, YES1, CSRNP1, MIR100, DEPDC4, KICS2, MIR371A,
ZPBP, PGRMC2, RUNDC3A, PRAC2, MAFA, TGIF2LX, LTC4S, LYRM4, C1QTNF9, UBE2N, LOC101927248, ASH1L, TLCD5, BMAL2, H2AC18, HMHB1, DEMA1, PDGFRL, GHR, GBP2, CCDC190, OR10Z1, TFAP2E, ADH7, IRX6,
PSMA2, LOC101927505, CALCRL, AZU1, KGD4, SMUG1, H2BC6, RBMXL3, ISG20, OR2A7, B3GNT6, HLA-DMA, CDC26, SMNDC1, H4C11, BTF3P11, H4C8, C18orf32, VCY, LRRFIP1, SCGB2A1, RAB33B, NDFIP1, IFNA17, LRATD1,
ISG15, UBXN8, MRPL15, GCA, FGF22, BAHD1, DNAAF2, SERPINA12, SNORD78, VCX3B, ATP8B4, RBM45, UBL4B, OXR1, NHERF4, MIR374B, SIDT1, MIR373, SNORD15B, H2BC10, GRID1-AS1, SNORD38A, LGALS3BP, SLPI, CFLAR,
CGAS, JAM2, SPANXN1, IFI27, THAP8, DPEP2, CCL5, BLVRB, THBS1, MORC2-AS1, CCDC28A, RND3, OR2K2, VCX, DIO3, MIR450A1, DDIT4L, MIR26B, MIR323A, LOC439994, MAGEA4, SSTR2, TDRD5, MIR670, CHCT1,
ZNF738, PLD5, TMEM47, SAMD8, GADD45A, TMBIM1, CRTC2, C1RL-AS1, ID2, PLPP7, PGC, MYORG, MIR128-1, NWD1, CRIP2, MIR548I2, IFITM2, EPX, MPHOSPH6, ZCWPW1, GALNT5, QTGAL, LOC100130987, OR4P4, TRIM72,
FOXP3, MIR1207, H2AC6, FAM110B, SECTM1, USP49, CMTM8, MTMR6, ABHD16B, FTH1, ASB10, GSTT1, PSG9, DPM1, LOC101927067, EIF2AK2, METTL6, NEU4, H2BC11, AZGP1, OR8B12, EPB41L4A-AS1, ALAD, MIR95, PAFAH2,
MIR192, NOL7, KCNMB1, FAM24B, PPIEL, MT1F, SLC71A3P, HOXC9, HBG1, IFIT1, CDH11, GABRA2, SERTAD4BP, NAGK, FCAR, LBP, TLR4, PCDHA4, SLC25A47, DEFB123, MPL, SNORA80A, SOHLH1, A4GNT, KRTAP4-3,
CORO1A, NLRP10, RAB36, TAAR8
